Gene list: ULK3 knockdown 96h MCF7
Species: Homo sapiens
Database: Enrichr library L1000 Kinase and GPCR Perturbations
Set type: genes differentially expressed after knockdown, knockout, mutation or overexpression of the named gene
Resource: https://clue.io/

Up-regulated or higher (300):
MRPL52, OPRK1, SLC8B1, HDAC6, PTGES3, FAM90A1, FSTL4, KLHL1, RERGL, MYEF2, MYO7B, HIGD1B, ZNF44, SSTR5, SLC5A4, RAB6A, CPSF6, USP29, RPS23, CALU, GHRHR, VAMP5, C22orf31, CSF2, ACOT7,
LDB2, CTNS, CYP2F1, MAFG, ARSB, PAFAH1B2, SCARB1, HPD, NPY2R, JUN, CCDC40, TMED1, ABHD5, TSC22D3, CIB1, AKAP1, GSS, CORT, SLC6A6, KIF26B, NOVA2, SLC1A7, RPGRIP1, G3BP1, HOXD12,
ARHGEF5, ADAMTS8, HHLA2, ALDOC, GABPA, KRT19P2, CEACAM5, LZTS1, GALR2, CA6, CC2D1A, GNL3L, NBR1, MTREX, VPS26C, LGALS8, SDHB, ING1, OTOF, ARMCX4, SREK1, RPL7, APBB2, MCCC1, SNAP23,
ARHGAP25, POLL, FRMD1, APOOL, ELAC2, GPR6, CD80, REV1, ADGRG1, TBX6, EBNA1BP2, TECTA, ATXN3, EEF1A2, ZNF280A, PPP2R5A, REPS1, LINC01558, TOR1B, BPNT2, RBKS, CCDC82, VSX1, ABCD3, STRA13,
PKDREJ, SETD4, SCN5A, YWHAZ, SERINC1, KRT37, PRSS21, EIF3I, SEMA3F, QKI, MMP14, CPED1, EHD4, RNF185, STK16, PPP1R14D, BET1L, TCP1, TLR8, ZPR1P1, GNA14, GNAT1, COPS2, CDH1, PMEL,
SNIP1, MYO1B, CYP2A7P1, LONRF3, ZBTB48, ATPAF2, SLC4A1AP, PLXNA1, VPS13B, G6PC2, CBARP, MSTN, PSORS1C1, REEP5, ZNF484, ENGASE, FAM222B, ANKMY1, ADPRH, RAP1GAP, PGK2, CTSK, ZFAND5, PTPN21, ZZEF1,
BNIP3, STAM2, TRBV10-2, GPR176, RNF126P1, VPS33B, TNS4, SEPTIN4, NXPH3, PTGDR2, UCP1, CBLIF, MAPK13, EVI5, PLEKHS1, ODR4, COG5, POLE, RNF17, EOGT, TK2, KLHL25, SMIM2, FNBP1L, ZC3H7B,
COL19A1, INSL6, SYT5, NGB, ARSD, SSTR1, PRPH2, SH2D4A, CPLANE2, PPIP5K2, AJAP1, OPHN1, H4C2, GCN1, ZPR1, CACNA1I, GLA, ELK4, CMA1, BFSP2, OR51E2, LRP5L, BZW2, ELMO2, KCNJ4,
AKAP8L, CCDC69, PIWIL2, TRAPPC9, CDH10, RCOR3, CSTF2, TGFA, TMX2, FASLG, CYB5R4, PLCD1, ENTPD7, SLC8A1, EEA1, ASMTL-AS1, GOLGA3, KLRC3, XYLB, PIGL, TIMP3, CCT6B, CNTNAP3B, RREB1, CD5,
TAS2R3, KPNA6, CMKLR1, HMGA2, NTN1, SNRNP70, PIP5K1B, APC2, AVPR1A, TPM2, SAP30L-AS1, SERPINB8, ZP2, PSMD2, CTAGE11P, HECW1, HR44, HSD17B11, MYT1L, YIPF1, ITGA2, OR2H2, MYBPC3, H2BC21, NUP155,
HCLS1, H3C10, SYNPO2L, FAM76A, GPR85, LOC220077, ADD1, PIGB, IFFO1, ATP5PF, C2CD2L, CHIA, SLC66A2, GUCA2B, PURG, ASCL3, C8ORF60, GNMT, KAT6B, KCNH1, HPS1, TRMO, PCYT2, GAPVD1, WRAP53,
HIF1A, GGNBP2, POMT2, HOXC8, ASTN2, RRAGB, MAP4K3, CYP2A7, TMC7, SLC16A8, MFAP3L, ADAMTS6, CSNK1G1, ZNF816, TSC1, KIRREL1, NOS3, RRN3P1, KRTAP5-8, PRSS23, SLC12A4, NEU2, KLHL36, ZNF586, GAN

Down-regulated or lower (300):
SIKE1, TEX264, BMP7, CD3G, STX17, KIAA0408, TRMT61B, CTDSP2, TAF4, EDDM3A, HLA-DMA, ZNF471, NUP58, CERNA1, PAK6, INTS1, CDK5R2, PRO2012, DTNB, KIF3C, RASSF9, SYNGR3, KLRA1P, BIRC5, PTCD1,
PLEKHM2, HNRNPA3, KSR1, GRM2, CHEK2, PRRG2, RBM42, RAD23A, DPEP2, RPS6, PDE12, VPS45, UBA3, HNRNPR, BTNL2, TRAPPC2, ZCCHC10, DDX47, TSSK2, NHP2, YME1L1, SLC12A5, LOC730227, RAPSN, RASSF4,
DRG1, PLEKHG6, RBMS1, EXOC6B, LGALS13, ELSPBP1, TMEM184C, KLRD1, ITGAE, XPO1, RAD54B, GPN1, EXTL3, MXD4, GTF2A2, PAGR1, LRRC14, SRD5A1, SPAG5, DLEU2, TRIM46, SMAD5-AS1, FRMD4B, HJURP, PCNA,
PTPN1, KANK3, DDX11, STAP1, BMP15, SORBS3, IFNA1, NDUFS7, EDDM3B, SLC35B1, FAIM, RBM7, WDR82, RARG, ARHGAP1, FANCC, NPHP1, AMPD3, PIN4, GUCY1B1, HTATIP2, LTBP3, TAB2, KPNA3, CSK,
UBTF, RALGPS2, GALK1, LMF1, BUB1B, PDLIM4, ADAM11, MAGEB4, SMG5, PGAP6, RPS27, CSPG5, GPR27, AARS1, SPINT3, FZD1, HLA-DRB6, ASNSD1, LOC100506469, ENTPD5, UBR7, TACR1, DSN1, SLC5A6, SPIB,
TSNAX, ZNRD2, SCN10A, BCAS4, G6PC1, RCE1, NR1H4, TBC1D29P, CDC25A, TMEM223, DMXL1, ZNF3, RCL1, TINF2, WNT10B, HADH, IFNGR2, MBP, ZNF407, TUBA4A, SPRED2, RPSA, MTHFD1, RDH5, MCM3,
ACKR5, PUS3, RAB3B, WEE1, RGS11, CYB5A, AMBRA1, ELAC1, SH3BP2, PYGO1, MSH3, ARHGAP44, MAMLD1, SNRNP27, FBXO11, TDRKH, SNN, SMG7, CASP10, TNNI3K, PML, SNAPC2, TRIM14, FHIP2B, ATP11B,
SLC18A1, REEP2, ZNF10, SPTBN4, TMPRSS11D, RPL39, KIF2C, THNSL1, KIAA0087, CENPF, GRINA, PDE10A, CADM4, PPIEL, ADRB3, CCDC121, DDX28, GLP2R, LOC100287590, ARHGEF40, PACC1, SNTB2, HTR7P1, TIMM9, WDR4,
COX16, VPS11, ITGB1, NEDD8, ZNF362, LHPP, CSN3, PIMREG, TBKBP1, POLR2I, RAB1B, ARID5A, KIR2DS2, SMARCC1, NKX2-8, RPL36, IFT88, OCM2, ZDHHC3, ZNF813, CHD3, RBMY2FP, SCRN1, MOB4, SCML2,
HS3ST3B1, LYRM4, TUBG2, NLGN4Y, SLC22A5, CDKL5, CBLN1, EIF2D, FAM153A, ERG28, OPRM1, DDX24, UBE2M, E2F1, RBM8A, UBE2N, REST, SLC15A1, MAP3K10, SERPINF1, PLPPR2, SRRM1, PARP4, MTERF3, MED22,
PRAF2, COLGALT1, HDGF, GINS1, RRH, BRD7P3, BUB1, LOC100505960, ASPM, KRT35, TMEM50A, MNAT1, TMEM8B, ING4, A4GALT, ZNF287, PKMYT1, NPDC1, ARPC1B, PREX2, CA11, MLL4, CHRNB4, RPA1, KIAA0509,
TRIM66, LILRA5, CPLANE1, MXD3, ESF1, TIMELESS, ATG12, ABCB8, METAP2, SPAG6, ORAI2, NFYA, C1QL1, KIF11, SIRT6, SARDH, FLJ21369, DCX, IDO1, GABRA6, PPP1R3A, SRR, HOOK2, KLK3, ZFTA
